Organism: Homo sapiens
Source: Enrichr library HDSigDB Human 2021
Set type: gene signatures collected for Huntington's disease research
Resource: https://www.hdinhd.org/

Genes (46):
- ALDOC (aldolase, fructose-bisphosphate C)
- APOE (apolipoprotein E)
- AQP4 (aquaporin 4)
- ATP13A5 (ATPase 13A5)
- ATP1A2 (ATPase Na+/K+ transporting subunit alpha 2)
- ATP1A4 (ATPase Na+/K+ transporting subunit alpha 4)
- BCAN (brevican)
- C1QA (complement C1q A chain)
- CD63 (CD63 molecule)
- CLDN5 (claudin 5)
- CLU (clusterin)
- CST3 (cystatin C)
- DBI (diazepam binding inhibitor, acyl-CoA binding protein)
- DIP2A (DIP2 acetate--CoA ligase A)
- EMX2 (empty spiracles homeobox 2)
- GFAP (glial fibrillary acidic protein)
- GJA1 (gap junction protein alpha 1)
- GLDC (glycine decarboxylase)
- GLUL (glutamate-ammonia ligase)
- GPR37L1 (G protein-coupled receptor 37 like 1)
- GSN (gelsolin)
- HEPACAM (hepatic and glial cell adhesion molecule)
- ID3 (inhibitor of DNA binding 3)
- ITGAM (integrin subunit alpha M)
- ITGB5 (integrin subunit beta 5)
- LYZ (lysozyme)
- MAGI1 (membrane associated guanylate kinase, WW and PDZ domain containing 1)
- MATN4 (matrilin 4)
- MFGE8 (milk fat globule EGF and factor V/VIII domain containing)
- MLPH (melanophilin)
- MT1X (metallothionein 1X)
- MT2A (metallothionein 2A)
- NCAN (neurocan)
- PLA2G7 (phospholipase A2 group VII)
- PLPP3 (phospholipid phosphatase 3)
- PRDX6 (peroxiredoxin 6)
- S1PR1 (sphingosine-1-phosphate receptor 1)
- SELPLG (selectin P ligand)
- SEPTIN4 (septin 4)
- SLC6A20 (solute carrier family 6 member 20)
- SOX8 (SRY-box transcription factor 8)
- SPARC (secreted protein acidic and cysteine rich)
- SPARCL1 (SPARC like 1)
- STAB1 (stabilin 1)
- ZNF780A (zinc finger protein 780A)
- ZNF780B (zinc finger protein 780B)

Gene list: Astrocyte Gene Markers PMID17151600
Study: PMID:17151600
